KCNK12
Homo sapiens, Harmonizome dataset LINCS L1000 CMAP CRISPR Knockout Consensus Signatures

potassium two pore domain channel subfamily K member 12 (NCBI Entrez Gene Database, 56660)

Link: https://ncbi.nlm.nih.gov/gene/56660
Set type: gene perturbation
Association: gene-gene associations by differential expression of gene A following perturbation of gene B
Measurement: gene expression by L1000 assay

Increased expression (249):
CHP1, SPINK1, DNAJA3, CILP, ZNF395, SFRP4, HLA-DRA, PLK1, SCD, COL3A1, CD93, CA2, BAMBI, LAPTM4B, PBX3, F13A1, COL5A2, ABCA8, BST2, GJA1, RCAN2, CXCR4, AQP3, IGF1, TLK2,
SCG5, DPYSL3, IFI30, COL6A3, OASL, PRKAR2B, CD14, HOXB2, CXCL9, C2CD5, PEG3, MAPK9, GCH1, SERPINF1, CBX1, EVL, RHOBTB3, RXYLT1, BASP1, S100A9, TOX3, KRT1, RPP38, PIM1, CIAPIN1,
ACAA2, MMP11, PTGIS, LRRC15, TRIB3, PMP22, RUNX1, FABP5, USP32P2, S100A12, IL32, COL6A1, DPYSL2, MCCC2, RUFY3, COL11A1, IL7R, FGB, COL10A1, HTRA1, ATP2A3, TBL1X, LMNB1, HLTF, DAPK1,
AKAP1, GPRC5A, MARCKSL1, NDUFAB1, KCNK1, DDX42, TARP, RPL39L, IFITM2, BLTP2, SEPHS1, PIN1, PLBD1, TIMELESS, SLC38A10, PDGFRA, DUSP6, PCSK6, CD74, MX2, IFITM3, SELENOP, LRIG1, ABLIM1, MATN2,
INHBB, ZMYM3, HLA-DPA1, SLC20A1, CCT5, C7, IGFBP1, LOXL2, PRKCA, FAM13A, SREBF1, ECM2, VPS72, CEACAM6, AKAP11, PLAAT3, ITGB2, FGA, SLC25A15, TADA2A, VCAN, CNTNAP2, LANCL1, S100P, MSRB2,
ELOVL5, ALOX5AP, MT1E, MRPS28, CHKB, COL15A1, NVL, DCN, ETFB, JADE2, KLHL9, ACTB, CTSS, PSMB6, ACTA2, STOM, CSK, FBXO21, HSPA13, AEBP1, HSD11B1, SERPINH1, ELK1, MMP9, CS,
MAPKAPK2, COL5A1, ANKRD10, CEP70, TLCD3A, HSD17B6, PYCR1, HLA-DRB1, MRTFB, COMP, JCHAIN, KIF13B, PPWD1, HDAC6, DNMT1, ID4, PLCE1, MAOB, HPGD, LYZ, CANX, SPECC1L, RAPGEF2, RALGAPA1, CCN5,
ISOC1, COLEC11, FGG, LAMP5, GUCY2C, TMEM45A, DICER1, TIMP1, PPP2CB, PLEKHJ1, BAZ1A, DPYD, NINL, CCDC47, APPBP2, LGALS3BP, KDM3B, ENPP2, INTS6, VIM, CYP2B6, AK1, ADCY7, GDE1, MTUS1,
GPRASP1, MDN1, CCDC68, ACACA, CASD1, TTC3, GPR37, HOPX, USP11, FBN1, PITX1, KIF5C, ASAP3, ZBTB35, PRKAR1A, SLF2, PTCH1, SERPINE2, KMT2A, CXCL14, KCTD9, S100A14, HACD3, SYT17, MFAP2,
SIDT2, GUSBP3, NUP188, SPON2, EPB41L4B, NDFIP1, FOCAD, MAP2K6, PHGDH, PPP2R1B, ADRB2, GPX2, P4HA1, PDE4D, SRPK1, PFAS, GOLM1, PLIN1, PSMC5, JAM3, XPO6, KDM3A, IMPA2, IQGAP2

Decreased expression (249):
TFPI2 KRT19 RARRES1 KCNJ16 RAI14 ARHGAP29 XIC FABP7 SNAP25 PHLDA1 CXCL5 JAG1 FHL1 PDZK1IP1 SCAND1 OLFM1 CYP1B1 ABHD6 MET C2CD2 RNF128 NRN1 IER5 PDZK1 HP
CEMIP FGF13 PTHLH GRIA2 RBM34 BTF3P11 CLU EMX2 OXTR SIRPA WDR91 TGFA GLDC RFC5 TMOD1 RAMP1 CLDN10 CCND2 HEY1 PODXL FUCA1 FOLR1 DEPTOR GPX3 MEF2C
TNFAIP3 BBOX1 EFNB2 TNFRSF14 CD9 PLK2 MCOLN1 CXCL12 LYPD1 VNN1 HGF GALNT14 GALNT3 DKK1 ZMAT3 ARHGEF3 RAB11FIP1 CHRDL1 PCP4 WIF1 GNPTAB HEBP2 RUNX3 STEAP1 MMP7
AOC1 CAV2 SEMA5A TCN1 CCK GSDME AKAP12 GPR87 MLF1 TGM2 CALB1 PERP CCL20 ALDOB FAM107A CREG1 GAPDH MMP3 SYT1 DENND2D NLGN1 NPL FOXG1 BCL2A1 TLE1
CX3CL1 MMP10 ENPEP CXCL6 NTS GPRC5B SALL1 ARMCX1 KCNG1 CSPG5 PPP1R16B AKR1C3 GYPC CRYAB RTCA PPP1R15A DACH1 CRYBG1 RAPGEF3 BCHE ITM2A TIMP2 CXCL1 CCL18 PLA1A
YPEL5 BMP7 DEFB1 MSMB RPS6KA2 YBX1 CYBA CORO1C LYN NOX4 FBN2 DMBT1 SLPI ASCL1 SPOCK1 SDC4 EDNRB SHC1 SLC12A1 ZBED2 ADGRL4 MTF2 EHD3 HTR2B OCRL
CAPN6 MAPKAPK5 NPTX2 MSRA CPNE1 FOSB LXN ABCB1 FAR2 CDH6 PECR PIP5K1B SNCA PLIN2 EDN1 CALM3 ADGRG6 COPS2 TMEM158 INPP4B RNPS1 SGCB KIF3B ACP1 CMPK1
DUSP2 FXR1 CD200 GNA14 LGALS3 CYP2J2 SP100 COQ8A PDGFA CLSTN2 TCEAL9 SOCS2 RGS1 BMP6 IL33 CNIH3 ALDH1A2 IGFBP5 PHACTR1 RAG1 ANO1 CAMK2N1 ATF3 IFI6 SLC22A2
APOC2 DRAM1 IGSF1 RLN2 ARID5B ARMCX6 MFAP5 ATP1B3 AHCY AHDC1 ADGRE5 MERTK PLCB1 GPR137B RND3 ADD3 ABCG2 TRIM9 CPVL LOC283683 SLIT1 SMARCA2 HMGN3 NTRK2 BBLN
ELF5 MOXD1 CTNND1 ASAP2 LRP2 CHST11 HS3ST2 PLN ERBB4 ZDHHC14 IL6R ALDH8A1 AGTPBP1 CHIT1 PELI2 PABPC4 BHLHE41 GPX1 PLAAT1 TIPARP SSBP2 DPP6 NSDHL RBM38
